Organism: Homo sapiens
Source: CM4AI KOLF21J CRISPRi Gene Perturbation Atlas, Harmonizome

Up-regulated genes (202):
MLC1 DUSP10 PDE1B KNCN RNF183 CAMK2A CBY1 ANKRD55 CDH4 BAX PAG1 HPGDS GPR26 PPIAL4H CXorf65 NPBWR1 ADGB KY TMEM132E RHAG ECM1 CLDN9 RND3 SUN3 ALDH3B1
MIOX CYP26C1 DAGLB ARHGAP19 MS4A4A GBP2 SERPINB3 RTL9 GJD4 CCR8 TP53AIP1 HYCC2 EBF2 TUBA3E WNT8A CNTFR SETD4 MCHR1 DEFB109B IL36R NUTM2B RP1 KLB GAGE2A CABS1
SLC14A2 PKP1 MYCL ZNF740 PROZ HSPA5 TDO2 PLB1 GPR35 TRIM55 MIP AVPR1B TGM7 PAX8 CNTN3 PCDHAC1 SLC13A1 AVEN SIGLEC11 PARVG SERTM2 WEE2 MSX2 SLFN11 ADGRF1
ACER1 CCDC7 KRT81 ZDHHC15 LIPJ SAR1A CFAP97D2 CLNK XPNPEP3 LRRC26 TBC1D10C PRR15L OLFM4 CBFA2T3 STAP1 RAP1A ARHGAP22 TLR7 CPQ ACR RANBP3L OR4D9 COPZ2 TAS2R41 ZNF99
HBA2 EIF1 COL6A5 LCT BAIAP3 CCDC8 ICAM4 GNG13 CHRD LTB PPIG SLC25A45 GIMAP4 HLA-DQA1 ABCA12 FYB1 TRIM50 COX15 GPBAR1 DRC1 UBTD1 ACY1 FCMR LRRC32 POU4F1
CIBAR2 PRKAB1 PIAS2 PTH APOA2 EBLN1 TBX15 PTPN20 NCKAP1L C1orf122 PRAP1 TRIM26 CBLN2 ANKRD53 GNL3 GLYATL1B RGSL1 OR52P1 KRIT1 ALOX15B SLC10A5 OR10A3 NKX6-2 FNDC9 ZNF316
PGC MYOM2 GJD2 OOSP1 ARHGEF35 SCFD1 NDUFAF7 EMCN MYOZ2 CFB LMAN1L ADRB3 TRPV5 GOLGA6L4 CERKL HES7 LRIT3 ARL8B ITGB7 TATDN1 R3HDML PECAM1 CHRM1 CDH6 TEX13C
TERB1 C8orf90 EFL1 NPM2 NELL1 MYOT VN1R2 SCRT2 LYRM1 PPP1R3A OR10J5 GHRH KCNK9 SSTR3 RAB2B CEP89 LY9 LOC122539214 PTGER3 SMPD4 SLCO1C1 SERPINB10 DBX2 TICRR BSPH1
SH3TC1 SOX18

Silenced gene: IRX3
